Differentially Expressed Proteins In Striatum Of 6 Mon HD Q175 Mice Vs Q20 PXD006302
Homo sapiens, Enrichr library HDSigDB Human 2021

Set type: gene signatures collected for Huntington's disease research
Resource: https://www.hdinhd.org/

Genes (662):
ABCA2 ABLIM2 ACADM ACADVL ACE ACOT1 ACOT2 ACOX3 ACTL6B ACTN1 ACTN2 ACTR3B ACVR1 ACVR1C ACY1 ACY3 ACYP1 ADAM10 ADCY5 ADCYAP1R1 ADGRB2 ADGRB3 ADGRL3 ADORA2A ADSS1
AGAP2 AGAP3 AGFG2 AGPAT1 AHI1 AIMP1 AJM1 AKAP9 AKT2 ALCAM AMACR AMBP ANKRD28 ANKRD34B ANKRD40 ANKRD63 ANKS1B ANLN ANO3 ANXA5 APOE ARC ARG2 ARPP19 ARSB
AS3MT ASL ASS1 ATAD1 ATAT1 ATP11C ATP2A2 ATP2B1 ATP8A1 ATPAF1 BAG5 BAIAP2 BBS2 BCAS1 BCL11B BCR BCS1L BSG BSN BTF3 C2CD2 C2CD2L CACNA1E CACNA2D3 CACNB1
CACNB2 CACNG3 CALCOCO1 CALM1 CAMK1G CAMK2B CAMK4 CAMKK1 CAMKK2 CAMKV CAP1 CAP2 CAPZB CBR3 CCM2 CD59 CDC42BPA CDC42EP1 CDC50A CDH4 CDH9 CDK19 CDK5R2 CDKL5 CDKN1B
CERS2 CFDP1 CHD3 CHDH CHMP2B CHRM4 CIRBP CKAP4 CKB CKMT1A CKMT1B CLDN12 CLIC4 CLPX CLU CLYBL CMTR1 CNNM3 CNR1 CNST CNTN3 COCH COG5 COMMD3 COMMD8
COPS7B COQ10A CPD CPNE5 CPOX CRACDL CRIP2 CROCC CRYAB CSMD1 CTSA CTSF CYFIP2 CYLD CYTH2 CZIB DAB2IP DACH1 DCAF8 DCP1B DDX21 DDX3X DDX3Y DDX41 DEPDC5
DEPTOR DGKB DGKG DGKH DGKI DGKZ DGLUCY DGUOK DHX36 DHX8 DIAPH2 DIS3 DLG2 DLG4 DLGAP2 DLGAP3 DMAC2L DMTN DNAJA2 DNAJB1 DNPEP DOCK3 DOCK4 DOCK5 DRD1
DUS3L DYNC2H1 EDNRB EIF2S3 EIF2S3B EIF3B EIF3M ELAPOR2 ELAVL2 ELMOD1 ELP2 EMC6 EML2 ENPP6 EPHA4 EPHX1 EPRS1 EPS15 ERAP1 ERC2 ERLIN1 ERMN ETF1 ETNPPL EXOSC6
F3 F8A1 F8A2 F8A3 FABP7 FAH FAHD2A FAHD2B FAM163B FAM169A FARSA FBXL15 FBXL16 FBXO10 FBXO22 FBXO44 FGF1 FHL1 FLRT3 FN3K FOXP1 FRRS1L FSD1L FUBP1 GABRG1
GANAB GAREM1 GCDH GCN1 GDI1 GGA3 GIGYF2 GIT1 GIT2 GLB1 GLDC GLG1 GLS GMPR GMPS GNA12 GNAI2 GNAL GNAO1 GNB5 GNG11 GOLGB1 GPCPD1 GPHN GPRASP1
GPRIN1 GPRIN3 GRIA3 GRID1 GRIK2 GRIK5 GRIN1 GRK2 GRM1 GRM2 GRM4 GRM5 GSK3B GSPT2 GSTO1 GUF1 H1-5 HACL2 HADHA HADHB HAP1 HDDC3 HEBP1 HEBP2 HECW2
HMGCL HMOX1 HOMER1 HPCA HSD17B11 HSP90B1 HSP90B2P HTRA1 HTT HYOU1 IARS1 IFT122 IFT22 IFT70A IFT70B IL33 ILDR2 IMPDH1 INF2 INPP5J IQSEC2 IRGM ITCH ITPA ITPKA
ITPR1 JAM3 JCAD JOSD1 JPH4 KCNB1 KCND3 KCNH1 KCNIP2 KCNJ2 KCNJ4 KCNK2 KCNMA1 KCNN2 KCNT1 KCTD16 KIAA1549L KLHL11 KLHL2 KNDC1 KYAT3 LACTB LANCL1 LANCL3 LCP1
LINGO1 LINGO3 LMO7 LNPEP LPCAT4 LRP1 LRRC10B LRRC4C LRRC7 LRRTM1 LRRTM3 LRTM2 LYRM1 LZTS3 M6PR MACF1 MACROD1 MAP2 MAP3K7 MAP4 MAP7D2 MAPDA MAST3 MATN4 MCAM
MCC MCCC1 ME2 METAP1 METAP2 MINK1 MLF2 MPDZ MRFAP1 MRFAP1L1 MRI1 MRPL13 MRPL3 MRPL53 MSH6 MSRB2 MTA3 MTCH2 MTMR6 MTO1 MYO1C MYO1D NACAD NAGK NAT14
NAXD NCKAP1 NDE1 NDUFA5 NDUFS6 NECAB2 NEK7 NEK9 NELFB NETO1 NETO2 NFAT5 NGEF NHSL2 NIT2 NLGN1 NLRX1 NPL NPM1 NPTN NPTXR NRDC NRIP3 NRN1 NTM
NTRK3 NUCB2 NUDT12 NWD2 OGFOD1 OLFM2 OSBPL8 P4HA1 PAFAH1B3 PALD1 PARS2 PC PCBD2 PCDH19 PCDHGC5 PCK2 PCP4 PCSK1N PDE10A PDE1B PDE2A PDE4A PDE4DIP PDE7B PDIA6
PDP1 PDS5A PDXK PELI2 PENK PEPD PFAS PGAM2 PHACTR1 PHF10 PHF14 PHKA2 PHYHIP PITPNM2 PITPNM3 PKM PLCB1 PLCB4 PLD3 PLEKHA5 PLEKHA7 PLPP3 PLPPR2 PLRG1 PLXNB3
PLXND1 PMM2 PNP POM121 POM121B POM121C POT1 PPFIA3 PPP1R16B PPP1R1A PPP1R1B PPP1R9A PPP2CA PPP2R2A PPP3CA PPP4R4 PRDX5 PRELID3A PREPL PRKAR1A PRKCB PRKCE PRKCH PRKRA PRPF40A
PRRT3 PSAT1 PSD PSME1 PSME2 PTCD1 PTGR1 PTK2B PTPDC1 PTPN5 PTPRN2 PTPRS PYCR2 PYGM PYROXD1 QRICH1 RAB21 RAB28 RAB31 RAB3IP RAB4A RAB4B RABEPK RALYL RANBP6
RAP1GAP RAP1GAP2 RAPGEF3 RASA3 RASD2 RASGRP2 RASSF8 RBCK1 RBM3 RCN1 RDH11 RDX REM2 REPS2 RGS10 RGS14 RGS20 RGS7BP RGS9 RICTOR RIMS3 RIN1 RMDN1 RMDN3 RNF7
ROGDI RPH3A RPL10A RPL17 RPL27 RPL31 RPL6 RPL7 RPL7A RPS17 RPS2 RPS24 RPS3 RPS4X RPS6KA4 RRBP1 RSPH4A RTN3 RTN4 RYR2 RYR3 S100A16 S100A4 SACS SCN4B
SCRN2 SEC14L1 SEC14L2 SEC14L3 SEC23B SELENOM SEMA7A SEPTIN4 SERPINB1 SFXN3 SGTA SH2D5 SH3BGRL3 SH3BP1 SH3GLB2 SH3RF2 SHANK3 SHISA7 SHISA9 SHMT2 SIRT2 SLC1A5 SLC30A3 SLC8A2 SLC8A3
SLMAP SMCHD1 SMG9 SMPD3 SND1 SNTB1 SNTB2 SNX1 SNX32 SORBS1 SORCS1 SPATA2L SPON1 SPRYD7 SPTB SPTBN1 SPTBN2 SRSF6 STARD5 STAT1 STRIP2 STRN STUB1 STX12 STXBP6
SUCLA2 SYNGAP1 SYNPO SYT2 TBC1D4 TBC1D8 TDRP TESC THA1P THBS4 THEM6 TIAM2 TIMP2 TJP2 TLNRD1 TM7SF2 TM9SF4 TMEM121B TMEM278 TMOD1 TOMM34 TOMM70 TP53BP1 TPT1 TPT1P8
TRHDE TRIM32 TRIM46 TRIP12 TSN TSNAX TSPAN15 TTC3 TTC9 TUBB2A TUBB4B TUT1 TXNL4B UBE2D1 UBR2 UBR4 UBTF UBXN2B UBXN6 UCK1 UFL1 USP15 VIM VIPAS39 VLDLR
VPS26C VPS37A WARS2 WASF1 WDR35 WIPF3 XRCC5 ZBTB7A ZFYVE28 ZMIZ2 ZNF483 ZNF830
